Organism: Homo sapiens
Source: Harmonizome dataset NIBR DRUG-seq U2OS MoA Box Gene Expression Profiles
Set type: drug perturbation
Association: gene-drug perturbation associations by differential expression of gene following drug perturbation
Measurement: gene expression by RNA-seq

Increased expression (4):
- NT5DC2 (5'-nucleotidase domain containing 2)
- UQCR10 (ubiquinol-cytochrome c reductase, complex III subunit X)
- RPLP1 (ribosomal protein lateral stalk subunit P1)
- COX6B1 (cytochrome c oxidase subunit 6B1)

Decreased expression (1):
RPL11

Set: BB-04-TN61_0.1uM
Dose=0.1uM, Cloperastine (Novartis, 2805)
Link: https://pubchem.ncbi.nlm.nih.gov/compound/2805
